Organism: Homo sapiens
Source: BioGRID ORCS
Library: Avana (CRISPRn, knockout, Cas9)
Format: Pool, negative selection
Genes scored: 17670
Analysis: CERES
Hit criterion: Score.2 (FDR) < 0.05
Study: Meyers RM (2017), PMID 29083409

Hits (1881):
RAN, PSMA3, PSMB3, SS18L2, SARS1, YARS1, SMU1, PSMD7, EEF2, PSMA1, PSMD14, GINS2, RPL37, CDC123, PSMA6, MAK16, CCT3, PAFAH1B1, POLR2L, CIAO3, SNRNP200, UTP4, EIF2S1, RPL12, RPL23,
NIP7, RPS11, KPNB1, WDR43, MYC, RPL18, MASTL, INTS11, CHAF1B, FARSB, BUB3, DTYMK, POLR2E, ANKLE2, WDR82, PSMA5, ATP6V1B2, POLR3B, TXNL4A, METTL16, CDCA8, DYNLRB1, DONSON, YRDC, WEE1,
PRPF19, POLR3H, SEC13, PCNA, RRM2, SNRPF, RPL11, TBC1D3C, KARS1, DBR1, KIF11, POLR3A, PHF5A, PRPF8, EIF2B3, RPS9, AIRIM, VCP, XAB2, TRNT1, TOP2A, SAE1, ALG11, PELP1, SNRPE,
RPS6, SNRPD1, SRBD1, LYRM4, UTP15, LSM2, SF3A1, POLR3K, WDR18, PSMD6, MED11, DDB1, XPO1, SNRNP25, RPP21, MMS22L, RBM22, FEN1, TARS1, LUC7L3, UBE2M, ELP6, NOP56, RPL14, DDX55,
ATP6V0C, ESPL1, NUP43, SNRPB, RPS20, RPL5, SF3B4, DPAGT1, PPWD1, ATP6V1F, VPS25, EIF3A, RPL10A, CDC45, CDK1, RUVBL1, DTL, PSMB6, EXOSC8, SBDS, GUK1, RCC1, MCM5, AARS1, ETF1,
EIF3G, MED30, RPL27, PSMA2, PFDN2, DNAJC17, RNGTT, CDK7, POP5, DUT, SF3A2, COPB2, RPL4, POLR2I, PSMA4, RNPC3, PSMB4, POLR3F, SF1, AURKB, SMC2, SF3B3, RFC3, BUD31, PRPF31,
NCBP2, WDR12, NUDT21, RABGGTB, CHEK1, BRF2, CDC16, RPAIN, RPL9, BIRC5, EIF3I, TRAPPC1, SNAPC3, PUF60, DHX37, RPL7, SFPQ, NARS1, RPA1, HNRNPK, NEDD8, TRAIP, ATP1A1, TRMT112, GINS1,
TSR1, XRCC6, NEDD1, GPN1, RUVBL2, CAPZB, NOL10, POLR2A, UBE2I, RACK1, QARS1, HSPA9, NCAPG, PRC1, DHDDS, DDX54, SSU72, SNAPC5, CLP1, CHMP2A, NOP2, RACGAP1, RRM1, PSMD4, COPA,
BRIX1, ELP5, TRIAP1, PRPF38A, LTO1, SRSF2, XRN2, POLE, SOD1, DDX56, GINS4, NOP58, PPP4C, LRR1, TAMM41, PAK1IP1, TOP3A, RPL24, POLR2B, WBP11, PDRG1, EIF4A1, MVK, TOMM22, SRSF3,
ACTL6A, NUP133, ALDOA, DHX33, DDX49, MTBP, RPLP2, CDC27, NACA, ECD, POLR2J, URB1, CCT4, CCNA2, BUB1B, ZMAT2, TANGO6, PRMT1, CRNKL1, MED8, RFC2, COPB1, TONSL, CDC7, MIS18A,
GGPS1, RPL3, EIF3CL, PSMG4, POLR1A, ATP6V0B, ISCU, YJU2, UBTF, RPS15A, SSRP1, CDT1, SDE2, RPS29, ANAPC11, ECT2, CKAP5, ELP3, ATP6V1G1, INTS9, SRP54, GTPBP4, PIK3C3, SF3B5, ATP6V1A,
CIAO1, RSL24D1, RPS16, PWP2, GPN2, SNU13, BUD23, ACTR8, DDX47, RPL8, USP5, PRIM1, GEMIN5, TIMM10, CENPN, PPP1R12A, SPC24, PSMB5, NUP93, HEATR1, POLR2C, SNRPG, NUF2, RAD51, NCAPH2,
CTCF, SNRPD2, PCBP2, RSL1D1, ELP1, NFS1, NAE1, RPLP0, PPP2R1A, PSMA7, WNK1, CDK9, THAP1, RPL32, PLK1, UBL5, CLTC, POLR2D, POLD1, RPS13, DHX8, NELFB, CCT2, ORC6, COPS5,
GTF2A2, TCP1, ARL2, CSE1L, UBA3, SUPT6H, NOP10, PSMG2, PRELID1, URM1, CARS1, U2AF1, AHCTF1, TUT1, CDC5L, IMP4, CFLAR, POLR2G, CDC20, NOL9, FAU, DNM2, GTF2B, SPOUT1, COPS6,
ARIH1, MDN1, PLK4, MRTO4, SRSF7, ERH, OSGEP, CPSF4, COPS3, AFG2B, CWC22, U2AF2, METTL14, POLR1B, SACM1L, INTS3, RPL19, GRWD1, CHD4, CNOT3, INCENP, SEC61A1, EXOSC5, TRAPPC3, RANGAP1,
RPL18A, LSM7, DPH3, CPSF1, MTREX, WDR75, UTP20, NMD3, CRKL, COPG1, HARS1, RBMXL1, CHAF1A, PRPF38B, CDC23, CPSF3, ATP2A2, IARS1, HMGCS1, CDIPT, TBC1D3H, ALG14, MCM7, MARS1, USP36,
TAF6, GPN3, NAA50, CENPW, MED4, CHMP6, EIF4A3, ZPR1, SNAPC2, RPS8, DCTN5, RPS28, POLD3, PPP2CA, WDR74, CTDP1, RPL31, THOC7, PDCD2, TUBGCP2, RPP40, PRELID3B, SNRPA1, RBM8A, ELOB,
NOC4L, FCF1, POLE2, LSM8, GSPT1, RABGGTA, RRP12, RPS19, PSMD3, PSMB2, TINF2, WDR77, IPO9, TAF1C, RAE1, PFN1, COPZ1, PFDN6, TLN1, PES1, DYNC1I2, WDR7, POLR1C, ABCE1, PCID2,
RPL13, AP2S1, DYNC1H1, GEMIN6, DHX15, SNW1, EIF3D, PSMD13, UPF2, EBNA1BP2, TRAPPC11, PGS1, NOL6, GAPDH, TTC27, RBM14, ARMC7, RBM25, RPF2, RPAP1, CHMP3, SNRNP70, CSNK2B, SLC39A7, CHCHD4,
HAUS1, TRRAP, NUP85, PDCD11, AP2M1, CLNS1A, CIAO2B, SLU7, SRP14, FBL, CNIH4, DDX41, RBBP5, ESF1, PSMC3, HSPA5, TXN, TFRC, WDR5, ELL, WDR3, EIF1AD, SBNO1, SYMPK, CTU2,
POLR1E, NAA15, GINS3, EXOSC10, NOC3L, DDOST, YKT6, NUTF2, ZMAT5, RTCB, SMG6, EIF2B1, UPF1, ISY1, NUS1, GTF3A, PPP6C, FBXO5, KIF23, RPS25, SASS6, RPS27A, SNRPC, RPS24, CRCP,
NOP9, RPS18, TBL3, LONP1, ZNF830, LETM1, PRMT5, RPL17, EPRS1, EXOSC6, RBBP8, HDAC3, EIF3B, EIF5, PMPCB, SRRM1, TBCB, PYROXD1, PHB2, PRPF6, PSMC5, RPA3, MAGOH, IPO11, CENPK,
LSM3, TIMM44, MTOR, FOXD4, CDC6, MIS18BP1, KANSL3, NDOR1, SNRNP35, RPL27A, SHQ1, IPO13, CMTR1, NIFK, PPAN, CFAP298, POLR2K, AURKA, PAM16, MAD2L1, WARS1, ELP2, GTF2E2, TIMELESS, NCAPD3,
RPP14, RBBP6, SLC7A6OS, KAT8, ELAC2, NCBP1, NXF1, DAD1, UBAP1, NAT10, EIF5A, KTI12, INTS5, SPC25, RPL26, HYOU1, CDC73, RPL35, CEP43, PSMD11, EIF3E, DCTN6, RPA2, GTF2H4, PHB1,
SCAP, STX5, NSF, RPL37A, RMP64, EXOSC2, NSA2, ERCC2, CHMP7, KIN, WDR55, MED18, ILF3, TMA16, TMEM258, RPL36, MCM2, INTS1, RFT1, SEH1L, NPLOC4, SON, DHPS, SNRNP27, ANAPC2,
OIP5, MOCS3, VRK1, CRLS1, SF3B1, ABCF1, NCAPG2, MYH9, GTF2E1, HSPE1, PCBP1, IMP3, CHMP5, NSMCE1, DDX59, RBM19, HNRNPC, SUPT5H, CDC37, NAA20, UTP3, RPS17, TOMM40, TUBGCP4, NOB1,
SCFD1, RPS12, SAP30BP, FIP1L1, TSEN2, RFC5, DDX10, COPS4, CENATAC, NRF1, PRKRA, NOL12, EAF1, TRAPPC4, DMAP1, ZNHIT2, JAZF1, PMF1, RIOK1, PKMYT1, EIF3M, COPS8, CUL1, KRR1, PSMD1,
NAPG, EXOSC4, ALG2, NRBP1, PSMC6, VARS1, NVL, RPN1, IK, NCAPD2, EIF2B2, VHL, SART3, PTPN23, PSMG1, GMPPB, DR1, MFAP1, PPP2R3C, NLE1, WDHD1, SMG1, LARS1, GNL2, SNRPD3,
ANAPC4, ROMO1, DCTN2, TTK, EFL1, PSMC2, NAPA, TRAPPC5, CIAPIN1, THOC5, SF3A3, KRAS, SYS1, PSMG3, SNAPC1, TARDBP, MMS19, TFIP11, YEATS4, HAUS5, PRPF4, TPR, MPHOSPH10, SUPT16H, TNPO3,
TELO2, ZCRB1, DDX24, POLR2H, DARS1, USPL1, LSM6, CINP, SRSF1, TICRR, NDC80, ATP6V1E1, FNTB, TPRKB, MVD, EFTUD2, DNAAF10, CHERP, NOP16, RRS1, NUP98, PSMD2, SYF2, CEBPZ, LTV1,
CPSF2, RPAP2, ZNF559, PPP1R10, POLR2F, RPS15, ATF4, RBBP4, MYBBP1A, MCM6, NUBP2, XRCC3, ACTR2, PPP1R11, POLR1H, UBA2, NUP88, PAXBP1, RPL23A, TRAPPC8, RIOK2, BANP, GRPEL1, DDX51, PRPF3,
NUP205, COPE, EEF1A1, STIL, INTS7, SAP18, DIS3, BRD4, SNF8, SMC3, EEF1G, BMS1, CCT8, MCM4, AFG3L2, VMA22, SF3B2, TAF7, PSMB7, RAD21, RBM28, NUP62, RNMT, HINFP, KRABD5,
RRP1, NOP14, RPL38, TTC4, RTTN, PLA2G10, PKM, CACTIN, DCTN3, CCDC86, EXOSC7, SLC7A1, NUBP1, H3C15, RTF2, FLII, DENR, MIS12, MAT2A, SMG5, AQR, RPL7A, HJURP, MED6, IPO7,
GMPS, SMC6, SGO1, MED9, ARF4, SPRTN, RPP30, SMC4, SNUPN, RBM39, VMP1, TBCD, TERF2, VPS28, BORA, PPP1R2, ACTR6, NUP160, GPS1, PPIL4, RPF1, CDC40, RMI1, PPIL2, PLRG1,
ZNF492, METTL3, TTI1, ZC3H18, PMVK, RCL1, SAMM50, PSMB1, TXNL4B, TBCA, GEMIN4, RAB10, DNAJC11, HSPD1, TUBGCP3, XRCC5, UBE2L3, TMED2, EIF4E, DDX20, EXOSC3, TIMM13, TOMM20, DDX42, CMPK1,
LSM4, RAD51D, H2BC11, SRP68, SNAPC4, PTPA, URI1, PI4KA, RABIF, CSTF1, RPS14, UFD1, EIF6, ADAT2, GLMN, WDR70, PPP1R7, POLR3C, PMPCA, NAA25, RRN3, EIF2B4, ZBTB35, PABPC1, CDK11A,
TSEN54, CDC42, DDX6, PREB, LSG1, FARSA, RPTOR, NUP107, POLR3D, VPS13D, VIRMA, NHP2, BOP1, ANKRD20A2P, TAF2, EIF3H, ARCN1, SOX9, EMC7, CUL2, HSP90B1, CFL1, NDE1, PSMC1, RAB6A,
COG3, AHCY, NUP155, CENPT, PRPF40A, RPS3, EIF4G1, HAUS6, LSM5, ZC3H8, EMC3, NUDC, UTP25, ILF2, UQCRH, MNAT1, ATP6V1C1, SCD, CCNH, RPL15, MED26, GOSR2, DSN1, NDUFAB1, CCDC174,
OR4F4, SEC61G, NCAPH, ESS2, PNKP, GNL3, OSTC, SRP72, DNAJC8, RARS1, POLR3E, CCNB1, ST20-MTHFS, UBE2N, AFG2A, HNRNPL, AGAP6, ANAPC1, CENPA, TTF2, AQP7, TUBG1, PPP1R8, CSTF3, MED22,
TAF5, NSMCE3, GJA3, AAMP, PTBP1, AK6, ZMYND8, MYBL2, ZNHIT3, CAP1, ILK, WDR46, MCM3AP, PWP1, HSCB, IARS2, HNRNPU, TTI2, EIF3F, SUGP1, PSMD12, SF3B6, PABPN1, SNRNP48, SRSF10,
XRCC2, DDX18, NELFA, HNRNPM, POLA2, ARHGEF7, TMED7, RBM17, NOL8, YARS2, NOP53, CADM4, NRDE2, UBC, TBC1D3B, KRI1, ZNG1B, DDX23, RPE, ORC4, KIF14, GTF2H1, NUP153, UBR4, TPX2,
EP400, RAC1, GMNN, STRIP1, TSPYL5, KRTAP4-2, NUP214, SMN2, U2SURP, UBA52, MED17, KNL1, BANF1, RRP15, TSEN34, INTS8, RPL6, KLC2, PTPMT1, NUCLEOLIN, DNAJA3, ALG1, TUBB, RFC4, SRP9,
TOP1, SDAD1, ICE2, TSG101, LENG8, LCE1C, HMGN2, RPS23, NOL11, GNB1L, NCKAP1, EWSR1, CTC1, SKP1, CFDP1, ORC5, TAF1B, E4F1, TEN1, HEATR3, PAF1, ATR, SETD1A, RGPD6, EIF4B,
RPLP1, HGS, PCF11, WDR24, GAK, THOC1, METAP1, TPT1, STX18, NOL7, LSM10, COASY, RPS19BP1, OTOP1, ADAT3, UTP18, DOHH, RPS3A, FNTA, PPA1, NBAS, DHX16, ADAR, TEAD1, ZBTB17,
MCM3, UFM1, PIK3R4, CDCA5, FDXR, TOPBP1, RPN2, MRPS21, GTF2H3, DICER1, BUB1, NSMCE2, IFITM3, RRP7A, GEMIN7, URB2, CCT6A, GALP, RBM48, ACTR10, RPAP3, H2BC13, IFITM2, RPP38, ANAPC5,
COPS2, VMA12, SRSF11, EXOC5, GARS1, TEDC1, RPS2, PPP1CB, CCT5, SEM1, ORC3, XRN1, CEP131, LEMD2, THG1L, THOC3, POTEG, DDX27, CCAR1, CTR9, HYPK, GET3, BNIP1, GTF3C6, YEATS2,
RTRAF, ZNF207, INTS6, TRMT5, ALG1L1P, STRAP, SART1, CENPH, SPCS3, TAF10, ZNF676, ACTB, CCNK, CYCS, HSPE1-MOB4, SMARCB1, RPL17-C18orf32, SRCAP, NOTCH2NLA, SREBF1, HAMP, SRFBP1, PDCD6, NAA35, MED1,
SLC35B1, RPL34, RNPS1, RPS7, UTP23, EXOC3, TUBE1, CPSF6, EIF2B5, ORC1, ANKRD49, TRPM7, RPSA, TRMT6, CDK2, TPI1, SMNDC1, NFATC2IP, BRF1, BCLAF1, HIRA, SKIC8, CNN2, SENP6, ZNHIT6,
RPL28, USP8, TICAM2, PPP1CA, PPARGC1B, RPS27, TAF13, TTC1, TGS1, DET1, ATP6V1D, ZNF253, POLR1F, MBTPS1, OR7A17, FAM32A, CHMP1A, DCTN4, NUP35, PELO, LSM11, MYO1H, EXOC8, POLD2, TIMM9,
CHTF8, DDX11, FAM86B1, MAD2L2, PNN, ZBTB11, GBF1, WDR33, RAB35, SEC16A, INTS4, PSMC4, PDAP1, ATP6V1H, MSTO1, TUBB4B, DAXX, ARPC4, METAP2, ANAPC10, GCN1, COP1, UBIAD1, TAF1A, RPL36AL,
PGD, ARGLU1, ACIN1, ARPC3, PHAX, GFER, ISG20L2, ZNF284, NOPCHAP1, SFSWAP, NR2C2AP, GLE1, FMC1-LUC7L2, INO80, EXOSC9, MCMBP, INTS14, NUP37, BCAS2, SLC7A5, PPP1R15B, SURF6, GGTLC2, UBA5, SPCS2,
GTF2H2C, CYFIP1, FAM25G, RRP9, GTF3C5, POP4, ATXN10, TEX10, SPDL1, LSM12, UTP11, HMGCR, LIN54, GOLGA8K, FTSJ3, SPDYE1, NPAT, ENO1, ZNF317, TBCC, KANSL1, H2BC6, GPHRA, PPRC1, POU5F1B,
EIF3J, KATNB1, C1D, XPO5, BYSL, EFR3A, NFYB, WBP1L, SET, POP1, RPS21, WDR73, MYADM, CCDC59, NUP54, USE1, PDCD6IP, NSL1, LIN52, SSB, MAU2, ATP5MF, INTS15, EEF1E1, GTF2F2,
ADSL, MCRS1, TRMT61A, RUMY2, RPL30, YJU2B, CHGA, MEPCE, PRP4K, CACNB3, ITGB7, SLC35G6, USP39, CSNK1A1, H2BC14, PDPK1, PPY, SNAP23, VPS51, TMEM184A, POGZ, PSMD8, PGAM1, TDP2, MED28,
OR4C6, UTP6, C9orf78, ZCCHC9, CREBBP, EXOC2, NSD1, TADA3, C19orf53, AKIRIN2, TNNT2, POLR1G, KCMF1, PHF12, NOS1AP, MFN2, CHCHD1, SRSF6, PCM1, EMC1, TP53RK, CPNE7, DDX52, KNTC1, VEZT,
PRRC2A, KDM2A, COG2, ARFRP1, SNRPB2, NFRKB, MED7, GOLGA6A, GRB2, GTF2F1, LIN9, SLC3A2, OR1E2, SGF29, DHX36, TUBGCP5, PTMA, SMAGP, CDK6, NDUFS5, WDR48, EIF1, ZWINT, DPH1, USP37,
CTU1, DCTN1, CXXC1, ZFP69B, BTBD9, INO80B, NOC2L, ATP6V0D1, NBEAL1, ACAP2, EXOSC1, TUBA1C, EXOC4, ZNF574, CHORDC1, CTNNBL1, GTF3C2, PPAN-P2RY11, GTF2A1, TUBGCP6, DSCR4, DDX5, GABPA, ZNF442, INS,
TOE1, RPS5, DPH6, SLC9B1, EPN3, KRT10, ERCC3, NELFCD, EXOC1, KMT2D, NDC1, STAT5A, AATF, INTS2, OR7D4, TUBD1, LIMS1, TSLIG1, RNF40, RNF4, RCOR1, RSRC2, WDR25, SLC7A8, PNISR,
RNF8, MED19, EGLN2, POT1, NPM1, RAD17, ZSCAN20, IYD, ATRIP, TBCE, STRN, COG4, PCDH1, PIK3CA, FAF2, NAF1, SDHAF2, PYM1, ZRANB2, 729574, VPS72, GET1, RBX1, NPIPA1, TUBA1A,
TAF8, DNMT1, OR1D2, TIPIN, DRAP1, MTRNR2L1, CNOT9, DYNLL1, YBX1, EIF5B, DDX1, H2BC4, NUP50, RHEB, NUDT4, RBM4, RNF14, NPEPPS, ARPC2, OR8D1, GTF3C1, NBPF3, TMED10, MRPL21, ITGB1,
PSME1, KANSL2, PTK2, SUMO2, CTNNB1, ZNF236, SRP19, EIF4G2, YY1, LRRC37A3, ACTR1A, CCT7, INTS10, TMED8, DNAJC21, ODR4, ZNF468, CEP152, PDE4DIP, SDC1, RAD51C, BCAR1, PPIL1, SMC5, ALYREF,
TNS3, ZNF622, SPRR2G, CLASRP, LINC03124, WTAP, MRPL53, TRIT1, CENPC, OR1J1, HAUS3, RBAK-RBAKDN, POP7, ZNG1C, NHLRC2, BRK1, NOM1, SRRM2, NUCB1, PCNT, MRPL45, H3C13, DHX38, PPIA, DDX19B,
LTBP3, ARID3A, CYB5R4, DNAJC9, RXRA, HNRNPH1, EXOC7, NUMBL, KRTAP5-7, NPIPA5, RIC1, GSDMA, TIMM23, RBM42, SPATA31A6, DDX46, IMPDH2, MSL1, RTF1, RPL29, ZNF254, ETFB, CCND1, KRTAP10-9, ATL2,
HNRNPR, BRCA1, SDHD, CRIPTO, NOLC1, PC, OGDH, KAT5, WWTR1, RAD9A, SP1, CFD, DCLRE1B, SGPP1, TUBB8, OR2T3, TMX2, CENPL, CEP350, GRAMD1A, LRRC37B, FIS1, PPIE, ACTR3, KLHL11,
HOXD13, ZNF816-ZNF321P, SINHCAF, CWC25, TAF3, SETDB1, RPL41, NASP, RANBP2, DPY19L2, FGF10, BAP1, SSBP3, ELP4, DPPA3, FDX2, ZFP90, DNTTIP2, YAE1, GOLGA6L6, GAR1, MRE11, WAC, DIMT1, MPHOSPH6,
CTAGE9, SUPV3L1, SLC25A3, VPS37A, MKNK1, SKP2, HMGB1, CENPE, WSCD2, ACTR5, HNRNPA0, EEF1B2, CUL3, AGAP5, SRPRB, ARF6, DOLK, OR2M3, ELOC, CBX1, HAUS8, PRAMEF17, ZNF763, OPA1, PANK4,
CARM1, ZNF506, FRG2, TAF12, PARN, TEDC2, MTRNR2L8, HSPA14, CCDC159, TIMCC, DPH2, FDPS, PNO1, DPM2, SKA1, CPOX, SOD2, BTAF1, SDHC, E2F6, PTAR1, OR4F21, TERF1, CHTF18, DBF4,
MED21, BARD1, CCP110, GTF3C4, RANBP1, OR5K2, TARS2, SKA3, KCNC3, GTF2H2, CEP135, PPP6R3, JHY, SPDYE2, UFL1, CDC26, RSU1, BDP1, BTF3L4, SEC62, SLC25A10, PSG8, TIPRL, SULT1E1, SAMD4B,
HCRTR1, CEACAM5, ATP5F1B, RNF20, RFFL, MTPAP, CSDE1, CEP55, ACOT12, EEF2KMT, DROSHA, TMSB10, ACLY, CAPRIN2, DLG1, CAMLG, OR8A1, LCE3C, AAAS, NDUFB3, SMARCE1, KIF20A, PRR22, SMARCA5, HLA-C,
DOLPP1, MRPL43, SUCO, STK40, H2AC12, CMKLR1, PFDN1, SETD2, LPA, HAUS4, DLG5, IFT70A, TPP2, CDRT15P3, FAM133B, GOLGA6L10, TRIP6, TBP, IHO1, MARS2, TNNT1, DPH5, ARRB1, ASH2L, LCN10,
PPP4R2, H3-3A, MED31, UBE2Z, CYP2A13, NUP58, SLX9, DNAJB6, CHMP4B, ZDHHC17, ZNF692, KIF18A, LRCH4, MRPL10, VPS41, PTCD3, OST4, OR7A10, CCDC106, CS, ACTR1B, TSFM, CLCC1, ATP5F1D, H2AC20,
MGAT1, PSMD9, NPHS1, CSF2, GABPB1, GDI2, SRRT, GEMIN2, RSPH9, TMT1A, PNPT1, DDX21, HEMK2, PRDM10, ACHE, FSAF1, CWF19L2, CNOT1, PDCD7, TUBB3, LENG1, MED10, LST1, SLC16A5, ZNF687,
TFAP4, OR6F1, STT3B, DDTL, UGT2B11, UNC45A, CFAP97, MRGBP, HECTD1, SHLD1, ABT1, NUMA1, GYS1, SUPT4H1, CPAP, CDAN1, ARGFX, CTBP2, NFKBIE, TGFB1I1, SMARCA4, RPL7L1, IDI2, LCE2A, GPR17,
CCDC144A, LINC02875, UFC1, TAF1D, CSH2, NKAPD1, NDUFAF8, SLC4A5, RHOQ, CEP68, OR4N4, PRPF18, STON1-GTF2A1L, RELA, GLRX5, PEX1, UBE2H, ZW10, VPS37B, HS6ST3, MEX3A, PTPN11, DDX19A, SLC39A10, TCF7L2,
TREML2, FKBP3, MRPL33, CLDND1, H2BC3, TUBA3D, GZMH, NMT1, NT5C3B, ZNF728, IFNLR1, ADAM23, SEPHS1, RARRES2, DYRK1A, GOLGA8R, EIF2S2, TEAD4, CRYAB, GPX5, MRPL12, UCHL5, CRACD, PPM1E, IPO5,
SDHB, RBM15, TRPV3, TPM2, BCL9, OR2T4

Screen: Cell-essential genes in YAPC
To identify gene hits at an FDR < 0.05, ORCS estimated FDRs for the CERES Avana dataset using customized gold-standard positive and negative sets of genes. The custom positive set included genes essential in at least 90% of cell lines in both the CERES Avana dataset (PMID:29083409) and the 10 lines included in Bertomeu et al. (PMID:29038160). The custom negative set included genes essential in zero cell lines from one of the two datasets and in <=10% of the other dataset.
Cells: YAPC (Cancer Cell Line)
Setup: Timecourse, 21 Days
Phenotype: cell proliferation
